Organism: Mus musculus
Source: Enrichr library RNAseq Automatic GEO Signatures Mouse
Set type: genes differentially expressed between conditions of a GEO RNA-seq study

Up-regulated or higher (250):
Abhd17a, Acadl, Adpgk, AI314180, Ak4, Akirin1, Anp32b, Asns, Aspm, Atad2, Atad3a, Atp2c1, Auh, Aurka, Bag1, Bcat1, Bcl2, Bhlhe40, Birc5, Bnip3, Bub1, C1qbp, Cacybp, Capn2, Caprin1,
Cbfb, Ccnb2, Ccne1, Ccnl2, Cd47, Cdc20, Cdc50a, Cdca2, Cdca3, Cdca8, Cdh1, Cdk1, Cdk6, Cdkn1a, Cep55, Chpf, Chuk, Clic4, Cnot11, Cog8, Coxfa4l3, Creld2, Csnk1a1, Dcun1d5, Ddx20,
Ddx42, Dek, Depdc1a, Dnajc2, Dnajc3, Dr1, Dtl, Dusp1, Dyrk3, Egln3, Eif2b5, Eif3a, Eif3b, Eif4e3, Ergic1, Eri1, Ext2, F2rl2, Fam177a2, Fignl1, Fut4, Fzr1, Galnt3, Garin3, Gars1,
Gde1, Glg1, Gm20431, Gm21769, Gnai2, Gspt1, Gtf2h1, Gtf3a, Gsr, Gzma, Gzmb, H13, H2aj, H2ax, Hdac2, Heatr3, Hif1a, HIST1H2AP, Hmgb2, Hmmr, Hnrnpab, Hnrnpll, Hnrnpu, Hpf1, Hsp90aa1,
Hspa4, Hspd1, Idi1, Ifitm1, Il12rb2, Impa2, Irak1, Jund, Kif11, Letm1, Lgals3, Lmnb1, Lrpprc, Lrrc32, Lrrc59, Lrrc8c, Lta, Lyar, Macroh2a1, Man1a, Map2k2, Map3k8, Mcm10, Mcm6, Mms22l,
Mob1a, Mri1, Mrps30, Msh6, mt-Nd4, Mt1, Mycn, Naa50, Ncaph, Ndfip1, Noa1, Noc2l, Nop9, Nsmce3, Nsun2, Nuf2, Odc1, Oga, P2ry14, Pbrm1, Pclaf, Pdcd6ip, Pdia3, Pgam1, Pim3,
Pimreg, Pitpna, Pkmyt1, Plaa, Plk1, Pnn, Polr2m, Ppm1g, Ppp1cc, Ppp1r35, Ppp2r2a, Ppp3cc, Ppp3r1, Prep, Prmt3, Prpsap1, Psat1, Pspc1, Ptges3, Ptp4a1, Pus7, Rab10, Rab2a, Rab5if, Rab6a,
Rad54b, Rap1b, Rasal3, Rbm17, Rbms1, Rcn1, Rexo2, Rhot1, Ripk1, Rnf115, Rnpep, Rrm2, Rsrp1, Sephs2, Septin11, Serp1, Shcbp1, Sipa1, Slamf7, Slc1a5, Slc25a1, Slc25a46, Slc39a6, Slc7a5, Smc2,
Smyd2, Snx5, Socs1, Spc25, Srm, Srrm2, Srsf1, Srsf4, Srsf6, Ssbp4, Stil, Stk40, Stmn1, Strap, Stt3b, Tbl1x, Tcf3, Tfdp1, Tfrc, Ticrr, Tm9sf2, Tm9sf3, Tmed2, Tmem123, Tmem70,
Tnfrsf9, Tomm20, Tomm40, Tomm70a, Top2a, Topors, Tpi1, Trib3, Trim27, Trp53i11, Trpc4ap, Tsen54, Ttc13, Tubb6, Ube2c, Uck2, Utp18, Vegfa, Vim, Xbp1, Xpo1, Xpot, Ywhab, Zbtb32, Znhit2

Down-regulated or lower (250):
1600014C10Rik, 4930523C07Rik, Aamp, AB124611, Abcd1, Abcg1, Abi3, Abtb1, Acaa2, Ccr9, Acp5, Acss2, Actb, Adgre5, Adrb2, AI467606, Akr1b1, Alkbh4, Ap1m1, Apol7e, Arfgap2, Arhgap1, Arhgap45, Arl5c, Arl6ip5,
Armc7, B3galt4, B4galnt1, Bambi-ps1, BC147527, Bcas3, Bckdha, Bin1, Btg2, Ccdc22, Ccm2, Ccndbp1, Ccr7, Cd1d1, Cd247, Cd27, Cd3e, Cd5, Cd6, Cd7, Cd81, Cd82, Cd8a, Cd8b1, Cd96,
Cdc42se1, Cdc42se2, Cdip1, Cdipt, Cfap43, Chmp1a, Ciao1, Clcf1, Cnn2, Cnppd1, Cnr2, Coq8a, Coro1a, Cotl1, Ctsb, Ctss, Cyth1, Cyth4, Daxx, Dazap2, Dcaf11, Dennd1c, Dgka, Dpf2, Dtx1,
Dusp10, Ehd3, Entrep3, Ephx1, Evl, Fam234b, Fam32a, Fam78a, Fbxl12, Fcgrt, Frmd8, Gatd1, Gimap3, Gimap6, Gpr18, Gpr183, Gpsm3, Grap, Gtf2i, H2-K1, H2-Ob, H2-T22, H2-T23, H2-T24, Hacl2,
Hid1, Hpcal1, Hsh2d, Hvcn1, Icam2, Ifit1bl1, Ifit3, Ighm, Ikbke, Il16, Il27ra, Il2rg, Inpp5k, Irf7, Irf9, Itm2a, Itm2c, Klhl6, Lars2, Lck, Ldlrap1, Lef1, Lgals9, Limk2, Lipa,
Lmbr1l, Lrch4, Lsp1, Lypd6b, Map1lc3b, Map3k14, Matk, Mcrs1, Psap, Mtfr1l, Mtif3, Myd88, Nfkbia, Nfkbie, Npc2, Cnp, Nr4a1, Tec, Nrbp1, Nsg2, Oasl1, Orai2, Ormdl3, Paqr7, Pcif1,
Pde2a, Pde4b, Pea15a, Pepd, Phf1, Phf23, Pld3, Pnkp, Ppil2, Ppp1r18, Mbp, Prkd2, Pttg1ip, Qsox1, R3hdm4, Rab11b, Rab1b, Rab37, Rab8a, Rac2, Rcn3, Rfxank, Rgs14, Rhoh, Rin3,
Ripor2, Rnf114, Rnf122, Zfp36, Rnf167, S1pr1, S1pr4, Scml4, Selenop, Sell, Selplg, Septin1, Septin6, Sfxn3, Shisa5, Siah1a, Sigirr, Sit1, Skap1, Slamf6, Slc12a7, Slc16a5, Slc28a2b, Slc6a19, Slfn1,
Slfn2, Smap2, Smg9, Smpdl3a, Snx17, Sphk2, Stard5, Sting1, Stoml1, Taf8, Tagap, TAZ, Tbc1d10c, Tbc1d17, Tcf7, Tcn2, Tcp11l2, Tdrp, Tlr12, Tmbim6, Tmem229b, Tmem59, Tmem63a, Tmem9, Tmub2,
Tnfaip8l1, Tnfaip8l2, Tnfrsf25, Tnip1, Traf2, Traf5, Trmo, Tsc22d3, Tspan14, Tspan32, Ttc5, Txk, Txnip, Ubac2, Ubb-ps, Ucp2, Usf1, Usp18, Vrk3, Vsir, Wbp2, Wdr45, Wdr73, Zbp1, Zkscan14

Gene set: Various Tox Tumor-Infiltrating Over-Expressing GSE126973 6
Study: GSE126973
